Gene list: Gemcitabine_NCI-H596
Species: Homo sapiens
Database: Harmonizome dataset Tahoe Therapeutics Tahoe 100M Perturbation Atlas
Description: Gemcitabine perturbation in NCI-H596 cell line (Tahoe Therapeutics)
Set type: drug perturbation
Association: gene-drug perturbation associations by differential expression of gene following drug perturbation
Measurement: gene expression by RNA-seq

Increased expression (100):
MT2A, USP34, HSP90AB1, RUNX1, NAP1L1, RPS16, TXNRD1, RPLP1, RPS6, RPS3, HNRNPA2B1, ROBO2, FTH1, HSP90AA1, RPS12, CDC42BPA, RPL11, ENO1, CTNND1, BNIP3L, RPL35A, FTL, TEAD1, RPLP0, AKAP12,
IGF2BP2, RERE, PABPC1, HNRNPH1, CDK6, RPLP2, JMJD1C, EEF2, ARHGAP12, PKM, CCT4, RPL4, REV3L, ZCCHC7, DDX1, RPL19, DTNA, DSCAM, ABI1, FNDC3A, NPM1, RPS17, SYNGAP1, PTPRK, HERC4,
SEPTIN9, MAP2K1, ARHGAP5, RPS27, PHF14, SBF2, LMO7, ADAR, CAMK2D, DENND1A, RPS20, TNIK, NAV2, NCOR1, KIF13A, KLHL29, SPTBN1, EXOC6B, ETNK1, NKD1, KTN1, TNRC6B, MSR1, EEF1A1, RPL37,
TPR, SH3D19, ERC1, RPL26, CADPS, EZR, B2M, APP, RPS8, ANO6, RACK1, MKLN1, KLF5, RPL37A, RPL5, IL1RAPL1, HDAC4, PIBF1, SRSF11, THSD4, IGF2BP3, CSNK1A1, DST, ARIH1, NIPBL

Decreased expression (100):
GAPDH, NDRG1, VIM, GBE1, GPRC5A, FN1, CDH13, PLCB1, TMSB10, EFNA5, GPC6, EGR1, PRKCA, LAMA4, MAP4K4, LAMC2, ERC2, HMGA2, NAMPT, ERO1A, CD55, PARD3, PSD3, ARHGAP26, ACTG1,
LAMB3, TM9SF3, DLG1, FHIT, AKAP13, HDAC9, HDLBP, COL5A1, P4HA1, RAD51B, ALCAM, TJP1, NPEPPS, GFPT1, RPL15, FAM13A, MYOF, IGFBP3, COL6A1, YAP1, DOCK5, PTK2, MYO1E, TTC3, RAB1A,
PDE3A, TMEM165, NFIA, TENM3, ANTXR2, USP3, GNPDA1, CLTC, ITCH, RTN4, SEC31A, CALU, P4HB, OLA1, MMAB, PRELID2, PITPNC1, SLC2A3, ZBTB20, COL1A1, SH3KBP1, TPD52, MACF1, MYO10, KMT2C,
DNAJC5, PCBP2, PTPRM, ANKHD1, MON2, ITGA2, AREG, FNDC3B, BRIP1, SETD5, CDK13, DOCK4, PDE10A, SAMD4A, RPL32, RORA, RB1CC1, EIF1, SEMA3A, RBM25, TBC1D5, LIMCH1, EIF4G2, CHD9, APBB2
